Organism: Homo sapiens
Source: Harmonizome dataset Tahoe Therapeutics Tahoe 100M Perturbation Atlas
Set type: drug perturbation
Association: gene-drug perturbation associations by differential expression of gene following drug perturbation
Measurement: gene expression by RNA-seq

Increased expression (100):
ERO1A, GPRC5A, SAMD4A, RPS4Y1, FMNL2, DOCK4, MCL1, EEF2, FLNB, CMIP, SLC2A3, TRIO, RPL3, CRIM1, PYGL, ELL2, PLOD2, FLNA, PDE8A, SMOC1, ERRFI1, PM20D1, UBR5, SHANK2, ITGB5,
IGFBP3, TPD52, THSD4, MLLT10, NDRG1, WAC, APP, SMAD3, CABIN1, KDM3A, RICTOR, HIVEP2, P4HB, DOCK5, HNRNPA1, PLEC, AKAP13, ITGB1, PTPRJ, CNOT1, MACF1, STAT3, PPP1R15A, CITED2, PRKCE,
ACTN1, RAP1GAP2, FNBP1L, USP36, MYH9, AGAP1, HNRNPH3, TPM3, ANKRD11, EPAS1, MAML3, KCNMA1, COPA, UBASH3B, PPP3CA, SFPQ, FTO, LAMA5, NFAT5, CALR, CCNY, ARHGAP26, RNF145, BRD2, PDIA6,
MEF2D, NUP153, BCLAF1, UAP1, TBL1XR1, ADAM17, CTBP2, ARHGDIA, NUP58, PKM, PFKP, USP3, GRAMD1B, PDLIM5, DNMBP, PCBP2, SNRNP200, RBM6, KMT2C, CTNNBL1, MOK, CHD1, PUM1, SLMAP, DGKD

Decreased expression (100):
- MT2A (metallothionein 2A)
- HSP90AA1 (heat shock protein 90 alpha family class A member 1)
- TXNRD1 (thioredoxin reductase 1)
- CYP1B1 (cytochrome P450 family 1 subfamily B member 1)
- VIM (vimentin)
- FTL (ferritin light chain)
- ROBO2 (roundabout guidance receptor 2)
- GAPDH (glyceraldehyde-3-phosphate dehydrogenase)
- TOP2A (DNA topoisomerase II alpha)
- NQO1 (NAD(P)H quinone dehydrogenase 1)
- FTH1 (ferritin heavy chain 1)
- CXCL8 (C-X-C motif chemokine ligand 8)
- PTMA (prothymosin alpha)
- TFPI2 (tissue factor pathway inhibitor 2)
- TMSB10 (thymosin beta 10)
- BICC1 (BicC family RNA binding protein 1)
- WWOX (WW domain containing oxidoreductase)
- RPS21 (ribosomal protein S21)
- BIRC3 (baculoviral IAP repeat containing 3)
- ASPH (aspartate beta-hydroxylase)
- EIF1 (eukaryotic translation initiation factor 1)
- TPT1 (tumor protein, translationally-controlled 1)
- CALM2 (calmodulin 2)
- RPS27A (ribosomal protein S27a)
- RPLP1 (ribosomal protein lateral stalk subunit P1)
- RPLP0 (ribosomal protein lateral stalk subunit P0)
- COXFA4L3 (cytochrome c oxidase associated subunit FA4L3)
- CENPF (centromere protein F)
- IER3 (immediate early response 3)
- FGB (fibrinogen beta chain)
- RAD21 (RAD21 cohesin complex component)
- ANXA2 (annexin A2)
- HDAC9 (histone deacetylase 9)
- SEMA3A (semaphorin 3A)
- RPS24 (ribosomal protein S24)
- NFE2L2 (NFE2 like bZIP transcription factor 2)
- NEGR1 (neuronal growth regulator 1)
- OSMR (oncostatin M receptor)
- YWHAB (tyrosine 3-monooxygenase/tryptophan 5-monooxygenase activation protein beta)
- NNMT (nicotinamide N-methyltransferase)
- S100A6 (S100 calcium binding protein A6)
- ARL6IP1 (ARL6 interacting reticulophagy regulator 1)
- NUCKS1 (nuclear casein kinase and cyclin dependent kinase substrate 1)
- KPNB1 (karyopherin subunit beta 1)
- XRCC5 (X-ray repair cross complementing 5)
- RPL26 (ribosomal protein L26)
- ALCAM (activated leukocyte cell adhesion molecule)
- MAP1B (microtubule associated protein 1B)
- RPS5 (ribosomal protein S5)
- TM4SF1 (transmembrane 4 L six family member 1)
- NRG1 (neuregulin 1)
- ITFG1 (integrin alpha FG-GAP repeat containing 1)
- MTDH (metadherin)
- MORF4L2 (mortality factor 4 like 2)
- SQSTM1 (sequestosome 1)
- EHBP1 (EH domain binding protein 1)
- SLC7A11 (solute carrier family 7 member 11)
- RPL35A (ribosomal protein L35a)
- ZNF804A (zinc finger protein 804A)
- SF3B2 (splicing factor 3b subunit 2)
- STAT1 (signal transducer and activator of transcription 1)
- PTGES3 (prostaglandin E synthase 3)
- MTHFD2L (methylenetetrahydrofolate dehydrogenase (NADP+ dependent) 2 like)
- NTN4 (netrin 4)
- ARL5B (ARF like GTPase 5B)
- KCNQ5 (potassium voltage-gated channel subfamily Q member 5)
- NAP1L1 (nucleosome assembly protein 1 like 1)
- CANX (calnexin)
- PTGS2 (prostaglandin-endoperoxide synthase 2)
- PABPC1 (poly(A) binding protein cytoplasmic 1)
- RPS25 (ribosomal protein S25)
- NAV3 (neuron navigator 3)
- CENPE (centromere protein E)
- PSMA7 (proteasome 20S subunit alpha 7)
- RPL38 (ribosomal protein L38)
- MIS18BP1 (MIS18 binding protein 1)
- ATP5F1E (ATP synthase F1 subunit epsilon)
- HSPA5 (heat shock protein family A (Hsp70) member 5)
- RSPO3 (R-spondin 3)
- ATM (ATM serine/threonine kinase)
- NCOA7 (nuclear receptor coactivator 7)
- RPS20 (ribosomal protein S20)
- LRPPRC (leucine rich pentatricopeptide repeat containing)
- RPL23 (ribosomal protein L23)
- RFWD3 (ring finger and WD repeat domain 3)
- RSL1D1 (ribosomal L1 domain containing 1)
- FHIT (fragile histidine triad diadenosine triphosphatase)
- EPGN (epithelial mitogen)
- BPTF (bromodomain PHD finger transcription factor)
- ASH1L (ASH1 like histone lysine methyltransferase)
- HSPD1 (heat shock protein family D (Hsp60) member 1)
- SLC38A1 (solute carrier family 38 member 1)
- VCL (vinculin)
- RPL7 (ribosomal protein L7)
- NIPBL (NIPBL cohesin loading factor)
- CEP128 (centrosomal protein 128)
- RPS16 (ribosomal protein S16)
- GNAS (GNAS complex locus)
- YWHAZ (tyrosine 3-monooxygenase/tryptophan 5-monooxygenase activation protein zeta)
- SRGN (serglycin)

Set: Fluvoxamine_NCI-H2030
Fluvoxamine perturbation in NCI-H2030 cell line (Tahoe Therapeutics)
